# AC-40-DU58_0.01uM

Organism: Homo sapiens
Source: Harmonizome dataset NIBR DRUG-seq U2OS MoA Box Gene Expression Profiles
Set type: drug perturbation
Association: gene-drug perturbation associations by differential expression of gene following drug perturbation
Measurement: gene expression by RNA-seq

Dose=0.01uM, ethyl 2-amino-7-hydroxy-4-(pyridin-3-yl)-4H-chromene-3-carboxylate, Known LNPEP targeting LNPEP (Novartis, 655457)

Increased expression (2):
ELOB, POLR2F

Decreased expression (6):
RBPJ, RPL11, NFKBIA, TOR1B, RXYLT1, LRRC37B

Link: https://pubchem.ncbi.nlm.nih.gov/compound/655457
